Organism: Homo sapiens
Source: Harmonizome dataset LINCS L1000 CMAP Signatures of Differentially Expressed Genes for Small Molecules
Set type: small molecule perturbation
Association: gene-small molecule associations by differential expression of gene following small molecule perturbation
Measurement: gene expression by L1000 assay

Increased expression (164):
1060P11.3, ADM, AKR1C1, AKR1C2, ANXA1, ARC, ARHGEF2, ASNS, ASS1, ATF3, ATF4, BAG3, BLVRB, BRAP, BTG1, BTG2, BTG3, CA1, CA2, CD163, CD55, CDKN1A, CEBPB, CEBPG, CERS6,
CHAC1, CHI3L1, CHORDC1, CLC, CLU, COL1A1, CRYAB, CTH, CTSL, CXCL8, DDIT3, DDIT4, DNAJA1, DNAJB1, DNAJB4, DNAJB9, DOK5, DTNA, DUSP1, EGR1, EIF1, EIF5, EPRS1, ERBIN, FBN2,
FHL2, FOXG1, FTH1, FXYD6, GADD45A, GADD45B, GAL, GCLM, GEM, GLRX, GPM6B, H1-2, H2AC6, H2BC12, H2BC12L, H2BC4, H2BC6, H2BC7, H2BC8, H2BC9, HBB, HBD, HEPH, HERPUD1, HIVEP1,
HMGCS1, HMOX1, HSP90AB1, HSPA1A, HSPA2, HSPA6, HSPA8, HSPB8, HSPD1, HSPH1, IARS1, IER5, IFI27, IFRD1, JCHAIN, JUN, JUNB, JUND, KLF11, KLF4, KLF6, LGR5, LMO4, MAFB, MAOB,
MAP1LC3B, ME1, MEG3, MIR22HG, MMP1, MMP10, MMP3, MMP7, MNDA, MUC5B, MXI1, MYC, NAMPT, NFIL3, NIBAN1, NR4A3, NRCAM, NUP58, NUPR1, ODC1, OSER1, PELI1, PLD3, PMAIP1, PPP1R15A,
PSAP, PSAT1, PTN, RGS2, RHOB, RIOK3, RNMT, RSRC2, RUBCNL, RYBP, SAT1, SERPINH1, SLC2A3, SLC3A2, SLC7A11, SMAP1, SPAG9, SQSTM1, SRGN, STC2, TCEAL9, TES, TEX10, TMEFF1, TMEM158,
TRIB1, TUBB2A, TUFT1, TUT7, TXNL4B, TXNRD1, UBB, UCHL1, UFD1, XBP1, YPEL5, ZFAND5, ZFP36, ZNF331

Decreased expression (83):
SUV39H1, TGM2, SVIL, ACSF2, MPRIP, GPX1, RARRES1, MAGEA6, LAMB1, TNS3, H4C3, PLPP2, CTSC, AURKA, SFRP1, CEMIP2, LGALS3BP, GINS1, IFITM3, MXRA7, HMGA2, CKLF, NCAPD3, CCNA2, CPNE1,
SRPX, MLEC, SMAD3, PRSS23, ASPH, ZMYM3, MOK, TPM1, FABP4, CDC25B, ERLIN1, TGFBR2, PEBP1, CD59, SORL1, KIF2C, KIF20A, POLG2, PSCA, MSH6, ADGRG6, CDC42, TOP2A, CSGALNACT1, SCNN1A,
CENPA, UBE2C, APMAP, B3GNT1, CDCA4, PPARG, CALD1, ALDH1A3, CCNF, KANK1, NFIB, LGALS1, CD74, TIPARP, CCNE2, IGFBP3, ICMT, WWTR1, FUCA1, STOM, IER3, EXOSC7, KLHL9, ERMP1, IGFBP7,
TMEM223, MAGEA3, DAG1, EPHA3, PLK1, RRAGA, PLN, TM4SF1

Gene list: BRD-K37392901_-666_A375_6.0_h_10.0_um
